Organism: Homo sapiens
Source: Harmonizome dataset Tahoe Therapeutics Tahoe 100M Perturbation Atlas
Set type: drug perturbation
Association: gene-drug perturbation associations by differential expression of gene following drug perturbation
Measurement: gene expression by RNA-seq

Increased expression (100):
COL6A3, COL1A2, SLC2A1, SPARC, HYCC1, FNDC3B, TRIO, MYH9, IGFBP3, IFIT2, WTAP, CD55, EEF2, NDRG1, ATP13A3, LIMCH1, ERO1A, PDE4D, FLNB, TXNRD1, TENT5A, RAB1A, WDFY2, MAP4K4, RIOK3,
PDPK1, PHLDA1, CSNK1A1, ESYT2, ARRDC3, FTH1, NIBAN2, PDIA6, FAM13A, NKD1, ZFAND3, IRF1, FNBP4, TNRC6A, FNBP1L, QKI, TNIP1, DDIT4, HNRNPM, COPA, ACTN4, RPS6KC1, RAB8B, SOD2, ITGA6,
TNFRSF10B, NAMPT, EDIL3, COL5A2, NR3C1, REV3L, HILPDA, YBX3, MACF1, DENND4A, RNF145, HSP90AB1, ROCK1, TM4SF1, GPRC5A, ABL2, ETV6, KLF7, TPI1, TRA2A, YWHAG, GPHN, BAIAP2L1, TRA2B, CYP1B1,
ANXA1, HNRNPA1, MAP4K5, PARD3, HAPSTR1, LAMB3, HNRNPDL, AGFG1, SMURF1, RSRC2, IFIT3, RLF, MAP2K1, RC3H1, HOOK2, ORC4, PLAUR, CDK17, KCNMA1, KDM6A, ANXA2, HELZ, RSAD2, PDCD4, TERF2IP

Decreased expression (100):
GAPDH, HSP90B1, MT2A, HLA-B, HSPA5, SERPINE2, VIM, TGFBI, VCL, LOX, SDC4, GBE1, CALD1, MAP1B, GNAS, CANX, IGFBP7, RAD51B, SEC24D, PRELID2, ERC2, TMSB10, RABGEF1, PDIA4, CD44,
SMYD3, ANKRD17, CAV1, SEMA5A, TMEM158, EXT1, NRXN3, ACTG1, COL6A1, COL6A2, ZSWIM6, RPL11, HIP1, MBD5, SEC31A, ARL6IP1, PRSS23, PTPN14, ZNF395, RSF1, GLG1, MYSM1, FBXL7, F3, GFPT2,
IARS1, HLA-C, AHNAK, RUNX1, NKTR, CALU, RAI14, PTGES2, FRMD6, ANLN, PTPN12, MEF2A, AKAP12, PTN, ATRX, CHD9, BRAF, TOP2A, YWHAB, MORF4L2, HMGA2, DHX29, ERRFI1, GNB1, COG6,
STAT1, GCC2, EIF4G2, CDK13, HP1BP3, CADM1, TPT1, PRKDC, SLC25A51, KAZN, ENO1, MARCHF7, ITGA2, ARHGEF10, SDK1, ITGBL1, EIF2AK3, ASCC3, CDR2, GOLIM4, SRSF11, SERPINE1, SLC4A7, ARPC2, CXCL3

Gene list: Levobupivacaine (hydrochloride)_SW 1088
Levobupivacaine (hydrochloride) perturbation in SW 1088 cell line (Tahoe Therapeutics)
